Gene list: CPC009 VCAP 6H-naltrexone hydrochloride dihydrate-10.0
Species: Homo sapiens
Database: Enrichr library LINCS L1000 Chem Pert
Set type: genes differentially expressed after treatment with a drug or compound
Resource: https://clue.io/

Up-regulated or higher (13):
- ATG9A (autophagy related 9A)
- BAHCC1 (BAH domain and coiled-coil containing 1)
- DKK3 (dickkopf Wnt signaling pathway inhibitor 3)
- GABRB3 (gamma-aminobutyric acid type A receptor subunit beta3)
- HDC (histidine decarboxylase)
- PDGFRL (platelet derived growth factor receptor like)
- ZNF783 (zinc finger protein 783)
- ZNHIT2 (zinc finger HIT-type containing 2)
- ZNHIT6 (zinc finger HIT-type containing 6)
- ZPBP (zona pellucida binding protein)
- ZRSR2 (zinc finger CCCH-type, RNA binding motif and serine/arginine rich 2)
- ZSCAN12 (zinc finger and SCAN domain containing 12)
- ZYX (zyxin)

Down-regulated or lower (16):
- ADGRE5 (adhesion G protein-coupled receptor E5)
- ASAP2 (ArfGAP with SH3 domain, ankyrin repeat and PH domain 2)
- CNOT3 (CCR4-NOT transcription complex subunit 3)
- CNOT6 (CCR4-NOT transcription complex subunit 6)
- CNOT8 (CCR4-NOT transcription complex subunit 8)
- DDR1 (discoidin domain receptor tyrosine kinase 1)
- DSN1 (DSN1 component of MIS12 kinetochore complex)
- EYA2 (EYA transcriptional coactivator and phosphatase 2)
- IFI44L (interferon induced protein 44 like)
- IL27RA (interleukin 27 receptor subunit alpha)
- ITCH (itchy E3 ubiquitin protein ligase)
- KCND3 (potassium voltage-gated channel subfamily D member 3)
- LHCGR (luteinizing hormone/choriogonadotropin receptor)
- NOTCH1 (notch receptor 1)
- PRDX6 (peroxiredoxin 6)
- ZNF821 (zinc finger protein 821)
